HLA-DPB1
Homo sapiens, Enrichr library LINCS L1000 CRISPR KO Consensus Sigs

Set type: genes differentially expressed after knockdown, knockout, mutation or overexpression of the named gene
Resource: https://maayanlab.cloud/sigcom-lincs/#/Download

Up-regulated or higher (244):
GBE1, GPNMB, NT5E, PTK2B, PTGIS, TRIB3, HMGCS1, MMP7, SMAD1, FGFR1, KCND3, HMOX1, HBD, TNFAIP8, MZB1, MT1G, HSPB1, CDKN1A, KANK2, TNFRSF17, TCTA, JCHAIN, HSPA1A, SLIT2, ARMCX2,
HYOU1, CDC34, BLNK, GPX3, RND3, STEAP3, IL6, ABCF3, SCNN1A, TLK2, MICU2, CTDSPL, MCOLN1, PSMF1, ITGBL1, DDX3Y, AKAP12, CES2, RAB8A, DDAH1, BRD4, ZSCAN18, LSM5, GNA11, RAD23B,
GABARAPL1, INPP4B, IGFBP5, FIS1, COL9A2, PSD3, EIF2AK3, MTUS1, MAN2C1, RABEP2, EGR1, SF3A2, HIRA, NDRG4, SQSTM1, TIMM13, CNPY3, ERBB3, EML3, RRAGC, BMP4, TKT, APLP2, MT1E, KAZN,
LEF1, SPRED2, BMP2, GAL, SCG5, ZNF91, ASS1, ADAMTS1, ITGA8, AMOTL2, SPRY2, UPF3A, NMU, TGOLN2, ALDH8A1, LMNB2, GAS6, SCPEP1, RANGAP1, RMND5B, AZU1, NUPR1, CTSZ, RTN3, DLC1,
MAN1C1, LYST, G0S2, ALDH2, ACSL3, ARMCX1, RBCK1, SPRY4, KRT7, DUSP5, QPCT, ACADVL, LIPG, ADAM9, HEBP2, PRUNE2, SF3B2, CYBA, ABCA2, TACC2, CD9, MAOA, NISCH, NAV2, SC5D,
ACSL1, LTBP3, CYTH1, AZGP1, TFPI2, CCL20, LCN2, OLFM4, CD81, GULP1, FUCA1, POU2AF1, RRBP1, MT1HL1, PRKCSH, COX7A1, CHI3L1, BSCL2, RHBDF1, PLAAT3, LMNA, VPS51, G6PD, AP3D1, DUSP4,
SH3BGRL3, PCP4, CUX1, SORBS2, DEPTOR, PBX3, MGLL, CCND3, NOTCH1, PIP5K1C, PCBP4, MT1X, HOMER3, REPIN1, FADS2, TGFA, BAHCC1, SLC75A1, AKR1C2, CYP1B1, TXLNA, EIF1AY, PKN1, CHD8, IGFBP3,
RPS4Y1, ELANE, TSPYL5, SLC2A6, FXYD5, EXPH5, ARHGEF7, KDM5D, GNAS, IPO13, TIMP1, ARAP1, TRIP6, DEFB1, SLC29A1, HMGB1, CA12, AUTS2, ACTN1, BHMT2, BAX, CLEC11A, KANK1, TPD52L1, MT1H,
TCF7L1, SOCS1, NEO1, ST14, FAM193A, GEM, PCDH9, TM9SF3, SIK3, C2CD2, CREB1, MICAL1, TMBIM1, UGCG, UCHL1, SMAD7, CIZ1, SLC4A2, PLK2, CRYAB, WDR7, SSBP2, FKBP2, ASNS, S100A11,
PLBD1, DRAP1, CLIP2, LAMP1, CEMIP2, CLDN4, TNFRSF11B, CDK11A, EXT1, MGP, SERTAD2, ARID1A, ATP13A3, IRS1, EPHA2, FEZ1, RETREG1, ZC3H12A, FAM110B

Down-regulated or lower (248):
GJA1, CD59, GK, EPCAM, PEX2, PTH2R, TTN, PAICS, CGA, FZD5, HSBP1, STXBP2, NXT2, YWHAQ, CD69, ATP5F1C, CASP2, NDP, AK4, S100A2, EXOC5, FOLR1, TCF21, CCNA2, CSTA,
MYL2, AFP, MB, GZMA, THBS1, PSPH, PI3, ZDHHC6, OAS1, PRR5L, COL21A1, SCGB1A1, NHERF1, PRKD3, MICA, SERPINB3, FMO1, CX3CR1, KRT17, NUDT21, FRZB, STEAP1, SMC1A, GPR65, MAGEA3,
ADAM28, SLC22A4, GNLY, CDCA4, SLC35G2, SET, CTNNB1, PODXL, COL5A1, COL15A1, TOX, CD48, ARPC5, C1QTNF3, CLEC2B, RANBP9, CXCL14, MUC16, UBE2G2, YEATS4, S100A10, LRRC17, POLE2, BAALC, S100A7,
WT1, IFI44, MARCKS, S100A9, CGRRF1, KLHL7, CKB, KLHL23, TREM1, CLEC7A, RPS5, P2RY14, SERPINA1, THBD, MRS2, PNMA1, ABCC4, TSPAN6, PRR4, OXA1L, ADH5, TSPAN13, HPGD, ITM2A, STATH,
DIO2, RPL10, CETN2, PRB4, ALDH5A1, PTK2, DHRS9, CD34, AGTR1, PCSK6, TLR4, KRT10, FGFR3, SPON1, CPA3, IFI44L, TNNT1, ISG15, CRIPT, DLK1, HEPH, FABP7, BTG3, MAP2K6, MYH2,
EVI2A, F3, LPL, ANOS1, SDHAF3, ABCG2, SKAP2, TM4SF1, TF, ME2, PDE4B, MEIS1, VPS35, RAN, DCTPP1, GPM6B, PDLIM1, LAPTM4B, RPP40, BCAT1, CARMIL1, NDUFAB1, TAF9B, NCK1, DMAC2L,
SPINK5, TNFAIP6, RPA3, SLC16A1, CYB5R4, GRB7, CHN1, DAXX, RALB, BBOX1, STAR, DYNLT1, PNO1, CLEC2D, OASL, AKAP7, ALDH18A1, COL4A5, LOX, F2RL1, FABP5, LAGE3, FBXO11, TNFSF10, GDE1,
GNA13, CDC42SE1, B3GALNT1, ACLY, DBR1, SERPINA3, EGLN3, TIMM22, APOA2, AQP3, STOM, SAMSN1, NPR3, GSTA1, HERC5, HEY1, HAT1, CBX1, ATG5, TFF1, HILPDA, DRC9, SKP1, GDI2, TDP2,
RHOA, CYB561, CAPRIN1, GLUD2, AKR1C3, PLP1, SPARC, ACTA2, NPIPB3, DCUN1D4, MRPS7, HSPD1, COG7, SLC27A2, SGPP1, PSMD10, GPC3, PGK1, MYBPC1, PEG3, IGF2BP3, ZNF395, PSMA6, BANK1, F2R,
TFF3, TGFBR2, MMP11, COMMD10, MCUR1, HOPX, RGCC, AQP4, MAD2L1, MEF2C, ECI2, GAS1, ZNF652, APOBEC3A, SPARCL1, CD83, DAZAP2, CCR5, PPBP, SLC2A3, NPM1, TRMT2B, CMC2
